Organism: Homo sapiens
Source: Enrichr library RummaGEO DrugPerturbations 2025
Set type: genes differentially expressed after treatment with a drug or compound
Resource: https://rummageo.com/

Down-regulated or lower (6):
TLR9 CTXND1 RDH8 NTNG2 RGPD4 S1PR4

Set: GSE201251 2 V 5 COUMARIN HUMAN
Study: GSE201251
